Gene list: CO-101244
Species: Homo sapiens
Database: Enrichr library LINCS L1000 Chem Pert Consensus Sigs
Set type: genes differentially expressed after treatment with a drug or compound
Resource: https://maayanlab.cloud/sigcom-lincs/#/Download

Up-regulated or higher (241):
DEPP1, S100A9, GUCY1A1, TMEM38B, LRRC17, SERPING1, CDKN3, SC5D, PLA2G2A, GCA, THY1, PERP, EVI5, CXCL10, PLS3, TSPAN8, STEAP1, GSTM3, SPON1, APOBEC3G, CILP, CALR, MELK, FYB1, CYP26B1,
MMP12, ORC5, LSM5, CNIH4, FXYD2, EED, PIMREG, CDK1, RARRES2, COL11A1, TMEM126B, CKS2, ICAM2, CCN5, PLXNC1, SCARB1, TMBIM1, RCN2, PGAM1, ANGPT1, EVI2A, CLEC2B, CCNE2, NUPR1, BPHL,
MXRA5, TMEM106C, CD69, HMGB3, TIMM22, PLAC8, ELOC, ITGAE, CD3D, BZW1, POLE3, CPVL, BAD, RECQL, ADGRG6, PDGFRL, RWDD1, PECR, UBB, NINJ2, THBS1, SNX3, AKR7A2, JCHAIN, SPON2,
HLTF, DCN, CTNNAL1, GNG11, ABHD3, RAB5IF, PUDP, CPNE3, TMEM14B, SLC39A8, FGL2, DEF8, LRRC15, STMN1, FRZB, CCL19, CD84, NID2, CAPZA2, CLEC7A, MYBL2, NUAK1, CLTB, CLEC3B, PRDX4,
MICAL2, SKP2, PCP4, GPX3, HLA-DQA1, TMSB15A, PTPRC, SNX10, TMPO, CEACAM7, RPL39L, NVL, SST, POLE2, FADS2, FAM3C, SIVA1, RPA3, CAMK2N1, S100P, C2, UCHL3, LYZ, SKAP2, GLO1,
AEBP1, ATP6V1D, MLF1, CD52, COL10A1, PSMF1, MAD2L1, TCEAL9, TAX1BP3, CD2, ADAMDEC1, PDCD10, PRELP, MRPL49, GBP1, SQOR, RDH11, SCML1, ANGPTL2, MMP9, GCH1, TFPI, LCN2, IDO1, HPGDS,
POLR2L, WTAP, HOPX, AP2S1, NMU, RACGAP1, CYCS, DKK1, GIMAP6, CD59, TMEM70, GNG10, NOTCH1, CXCL14, FST, GUK1, SNAI2, NXN, TIMM8B, ACP5, CTSK, PDGFRA, MPC2, PCK1, PHYH,
TIMP3, AOC1, GTF2A2, HTRA1, PPIF, CYB5R3, CCNE1, TMEM176B, COMMD8, CD48, PRKACB, ASGR2, TYROBP, NUDT1, CEACAM6, PHTF2, IFT25, MAFB, THBS2, PPIC, CRELD2, ELK3, MSMO1, PPP1R3C, GPC1,
PXDN, MGAT2, MNAT1, AURKB, RFK, CSF2RB, GGH, HLA-DPA1, COMP, VCAM1, SNRPG, CXCL13, PRKAR2B, IDI1, KRT10, TRIP13, S100A8, FADS1, PTK2B, SIX1, ASPN, APOBEC3B, IFITM3, NBL1, TUBA4A,
CFH, REXO2, LACTB2, FAM162A, CHAC1, CXCL9, FGFR4, BIRC5, LTB, TMEM176A, F2RL1, CITED2, SPINK1, PSMA4, DCK, MICB

Down-regulated or lower (247):
DUSP5, ZNF430, OXA1L, HMBOX1, NEFH, PAN2, HMG20B, ZKSCAN1, EPN2, P4HB, IRF9, SOX4, CARMIL1, TFAP2C, SORD, ZMYND8, ENTPD1, AKAP1, MYBPC1, ATXN7, CRABP2, SORBS2, CXCL5, NAV2, NTRK2,
SMARCC1, ASAP1, ENO2, SPRY2, SH3YL1, ZNF586, CDC42EP4, HMGCS2, MED1, WNT5A, UPF3A, SLC25A37, SLC75A1, RBM6, GABRP, SLC2A3, RMND1, BEX1, PTCH1, ACADVL, PLIN2, TENT5A, RBM5, UBXN7, SLC26A2,
NFE2L1, EIF4B, FUBP1, CTTN, ZNF264, PHLPP1, ARGLU1, OAS2, TF, SOBP, ZNF692, SMARCD2, CA12, RAB21, MSMB, PARP6, ZHX2, TAF1D, RCAN1, AZGP1, DNAJB6, HDAC6, ACTC1, NES, KMT5B,
NTS, GPD1L, PHLDA1, TPM2, RSRP1, METRN, ID4, TTN, PGGHG, TGFBR3, REL, MSX1, PHC1, SCD5, PLCB1, IRS2, LRP4, MX1, GPRC5B, CAPN3, CITED1, GALC, AHCYL1, PBX1, GOLGA8A,
AKAP12, OXTR, LONP2, DIXDC1, SLC4A1, NFATC3, ITGA3, SSBP2, NOVA1, SCUBE2, HERPUD1, MT1F, NEBL, C2CD5, LTF, TCIM, MT1X, CLCN3, HNRNPU, P4HTM, OPHN1, NPIPB3, IFI44L, APOD, SLC4A4,
IGSF1, CHGB, ABCC5, SRSF1, KCNK3, SETD5, ADAT1, KAT7, CHTOP, EGR2, P2RX4, NELL2, DST, SHC1, CX3CL1, GRIA2, STX16, SPRY4, LYST, GAB2, MT1G, SHTN1, PTPRN2, SFRP1, PTPRZ1,
TARBP1, MARF1, PRUNE2, HNRNPA1, SLC39A6, KBTBD11, MPHOSPH8, PHIP, CA2, VEGFA, EEF1A2, PIP, NRCAM, RPS6KA1, KRT15, PDE4B, DIO2, CCNL2, RBM34, AHI1, FOSL2, TFF1, CADPS2, ZFC3H1, PNN,
SLC7A1, TACSTD2, CHRDL1, ATP5PD, NBEA, NOP53, PLEKHA5, TOMM20, CACNA1D, ALCAM, IMPDH2, CENPE, ZNF551, ALDH7A1, PILRB, TAOK3, MAGED2, GALNT7, ABLIM1, PDE8B, ZMAT3, TRIM9, MT1E, SCGB1D2, RASA4,
VWA8, ACTA1, CDK5RAP3, SERPINA3, PPOX, WDR6, GPR183, OBSL1, ARID4B, EEF2, CHD9, JARID2, LETMD1, HPGD, OGT, SLC7A11, NANOG, SPTBN1, TUBB6, SMARCC2, MCCC2, BCAT1, PNISR, LGALS3BP, TFCP2,
LUC7L3, CH25H, CCDC22, CREB3L2, TGM2, MED13, MLPH, FRY, INSR, SPRED2, CANX, MS4A3, TCN1, BTG1, SYNM, GPATCH8, TLE4, GPM6B, TNIK, ZNF652, ARHGEF3, SEC14L1
